Organism: Rattus norvegicus
Source: Enrichr library DrugMatrix
Set type: genes differentially expressed in rat or human cells and tissues after a compound
Resource: https://ntp.niehs.nih.gov/drugmatrix/

Up-regulated or higher (260):
Aadat, Abcb11, Abcb6, Abcd3, Acaa1b, Acaa2, Acadl, Acadm, Acox1, Acp2, Acsl1, Acsl4, Adh1c, Adh4, Adtrp, Agxt2, Aifm1, Aig1, Akap4, Akr1c14, Akr1d1, Akr7a3, Alb, Aldh3a2, Aldh6a1,
Apoa5, Arf4, Arl8b, As3mt, Tat, Atf3, Atp5f1c, Atp5po, Atp6ap2, Atp6v1c1, Bach1, Bag3, Bri3, Btf3, Btg2, Bzw1, C1qbp, C2, Cavin3, Cdc42ep4, Cdc50a, Cdv3l1, CES5, Cfap20, Chpt1,
Cib2, Cidea, Cisd1, Cisd3, Clk4, Clpx, Clu, Coa5, Copz1, Cox5a, Cp, Cpb2, Cpt1a, Cr1l, Crat, Crot, Csad, Ctsl, Cxcl1, Cxcl9, Cyp17a1, Cyp2a2, Cyp2c22, Cyp2e1, Cyp2j3,
Cyp3a18, Cyp3a23-3a1, Decr1, Depp1, Dhrs1, Diaph1, Eci3, Ehhadh, Ei24, Eif3h, Eif4g2, Eif5, Emc3, Enc1, Enpp2, Enpp3, Ephx1, Ephx2, Etfb, Etnk1, F5, Fabp1, Fabp7, Fads2, Fmo3,
Ftcd, Fth1, G6pc1, Gadd45a, Gars1, Gdf15, Gfm1, Gk, Glyatl2, Gpm6a, Gstt3, Haao, Hacl1, Hadh, Hadhb, Herpud1, Hnrnpk, Hprt1, Hsd17b2, HSD3B, Icam1, Ifrd1, Il6r, Immt, Ip6k2,
Irf9, Ivns1abp, Klf15, Klf6, Klf9, Pnp, Kmo, Kti12, Lars1, Lgals8, LOC366772, LOC679725, Lrpprc, Lyplal1, Map2k5, Mat1a, Me1, Mfsd2a, Mrfap1, Mrps18b, Mrps35, Mtarc2, Mtch2, Myadm, Napa,
Ndufa3, Ndufb11, Nipsnap1, Nit1, Nr0b2, Nudt4, Nudt7, Numb, Nupr1, Olig1, Olr59, Optn, Orm1, Os9, Otc, Pah, Pbld1, Pcca, Pck1, Pdk4, Pecr, Pex11a, Pex13, Pfkfb1, Pgam1,
Pmpca, Pnpla2, Polg2, Pon1, Pon2, Ppcs, Ppfibp1, Ppp1r3c, Prelid1, Proc, Prodh2, Psat1, Psma1, Psma2, Psmb4, Ptgr1, Pxmp2, Pxmp4, Rab11a, Rad23b, Rapgef4, Rbp1, Rbpms, Rbpms2, Rdh16,
Reep6, Retreg1, Retsat, Rhoa, Rmnd5a, Rnase4, Rnf10, Rnf128, Rnf19a, Rnps1, Rpl29, Rps3a, Rps8, RT1-Da, Sdc2, Sdhb, Sdhd, Sds, Serpina3c, Serpina3n, Serping1, Sert1, Slc10a1, Slc22a18, Slc25a20,
Slc27a2, Slc38a2, Slc38a4, Snx5, Sod1, Sorbs1, Spcs3, Sptbn1, Stat3, Stradb, Sult1e1, Sumo3, Tacr1, Tcp1, Tgoln2, Tmed10, Tmem14c, Tpt1, Trnt1, Txn1, Txnip, Ufsp2, UGT1A6, Uqcrc2, Uqcrh,
Uso1, Vdac2, Vdac3, Vmp1, Vnn1, Xylb, Yars1, Zfand6, Zfp354a, Zfp36

Down-regulated or lower (340):
Abat, Abcc2, Abi1, Acadvl, Acly, Acox2, Acss2, Acta2, Acy1, Adi1, Adipor2, Adora3, Ahcy, Alas2, Anapc11, Anp32e, Aox1, Apcs, Apoa1, Apoa2, Apoc1, Apoe, Arap1, Arhgef19, Asgr1,
Asgr2, Atp5f1a, Atp5mc1, Atp6v0b, Avpr1a, Azgp1, Banf1, Bkgd, Bola1, Bsg, C18h18orf32, C3, C4bpa, Ca3, Cd14, Cdc42, Cdh1, Cdk1, Cdo1, Ces1c, Ces1e, Cfi, Cmbl, Cmpk1, Comt,
Cope, Cops6, Cops9, Cox7b, Cpn1, Creld2, Csrp1, Cth, Ctsc, Cxcl12, Cxxc5, Cycs, Cyp1a2, Cyp2c11, Cyp2c6, Cyp4f6, Cyp51, Dab2ip, Dctpp1, Dcxr, Ddc, Dgat2, Dio1, Dmgdh, Dnajc12,
Dnajc3, Dnajc9, Dpys, Dram2, Dstn, Dynll1, Ebp, Echdc2, Eef2, Enpp1, Erlin1, Erp29, Exosc4, Fads1, Fahd2a, Fcna, Fetub, Fkbp11, Fkbp1a, Foxa2, Furin, G0s2, Gamt, Gbe1, Gc,
Gclm, Gda, Gdi2, Ghdc, Gjb1, Glod5, Glul, Gmppa, Gne, Gnmt, Gnpnat1, Grhpr, Grpel1, Gsta2, Gstm1, Gsta3, Gucy1b2, H1f0, Hacd2, Hao2, Helz2, Hexa, HIAT1, Hmgcr, Hmgcs1, Hmgn1,
Hnrnpf, Hp, Hsd17b6, Hsd3b7, Hspa5, Ibsp, Idi1, Igfbp3, Il1rap, Itih3, Itih4, Itm2c, Jup, Kcna2, Kdelr2, Khk, Klkb1, Lage3, Lamtor1, Lamtor2, Lamtor4, Laptm4b, Lcat, Ldha, Lman1,
LOC100125365, LOC120101643, Lrp1, Lsr, Mal2, Manf, Maob, Masp2, Mbl1, Mcee, Mdh2, Mgat4b, Mgmt, Mgst1, Micos10, Mif, Mmp2, Mogs, Mpc1, Mpnd, Mrpl18, Mrpl53, Mrps23, Mrps25, Msmo1,
Mst1, Mtarc1, Mvd, Mvk, Myh9, Ndufb5, Ndufb8, Nedd8, Nfe2l2, Nfib, Ninj1, Nlgn2, Nme2, Notch2, Nr2f6, Nrep, Nubp1, Oaf, Oplah, Osgin1, P4hb, Pabir1, Pacc1, Park7, Pccb,
Pdia3, Pdia4, Pdia5, Pemt, Pgap6, Pgk1, Pgls, Pgrmc1, Phb2, Phlda3, Pigr, Pklr, Plbd1, Plbd2, Plg, Plpp3, Plrg1, Pmvk, Pnrc1, Pop5, Popdc2, Ppa1, Ppm1b, Prdx1, Prdx4,
Prkd3, Prph, Psma4, Psmb3, Psmc2, Psme1, Psme2, Ptpn11, Rab5if, Rack1, Raly, Ran, Rarres2, Rbbp7, Rbis, Rcbtb2, RGD1564906, RGD1565157, Rida, Rnh1, Rnls, Rpl10a, Rpl12, Rpl23, Rpl32,
Rpl39, Rpl6, Rps10, Rps11, Rps15, Rps17, Rps19, Rps20, Rps6, Rpsa, Rrp7a, Sc5d, Sdf2l1, Sec11a, Sec11c, Sec22b, Selenbp1, Selenof, Selenop, Selenow, Serf2, Serp1, Serpina10, Serpina11, Serpina3m,
Serpind1, Shmt2, Sigmar1, Slc16a1, Slc19a2, Slc22a1, Slc22a7, Slc25a30, Slc35f5, Slc66a2, Slco2b1, Smad5, Smco4, Snrnp25, Socs2, Sparc, Spc24, Spp2, Srd5a1, Srsf5, Ssna1, Ssr2, Stac3, Stard10, Stmn1,
Sub1, SULT1C1, Sult2a1, Tagln2, Tbca, Tfrc, Timm10, Timm13, Tln2, Tm4sf4, Tmbim6, Tmed2, Tmed7, Tmem134, Tmem176a, Tmem205, Tmem223, Tmem256, Tram1, Trir, Tsc22d1, Tst, Ttc13, Tuba1b, Tubb4b,
Tubb5, Txndc15, Ubl4a, Ugdh, Ugt2b15, Uqcc2, Urah, Use1, Vapb, Vkorc1, Vtn, Wfdc2, Zfp36l1, Znrf1

Gene set: Ibufenac-500 mg/kg in Corn Oil-Rat-Liver-3d
